Prunetin
Homo sapiens, Enrichr library LINCS L1000 Chem Pert Consensus Sigs

Set type: genes differentially expressed after treatment with a drug or compound
Resource: https://maayanlab.cloud/sigcom-lincs/#/Download

Up-regulated or higher (246):
CDK5RAP3, SLC12A2, ARID1A, FBXO28, IFI16, HOMER1, UNC13B, SORBS2, CENPE, ENG, CTSC, CAMK2N1, NOTCH2, GPRC5A, KHDC4, KCTD12, KDM3A, ZBTB1, MAOA, UBE3B, SHB, ITGA2, CHD1L, MTUS1, PTPRE,
MIOS, SPRED2, ECM1, ADGRF5, PRAME, HERC1, FASN, CELSR1, STEAP3, SLC2A1, ADGRG6, RPS6KA2, ITGB6, LRP5, LUC7L3, FHOD3, HYOU1, COG7, CFI, PRPH, TNFRSF11B, PDZRN3, TMED5, PKP4, MPO,
SORL1, DNAJA1, PNKP, MPZL2, TGFBR2, ECT2, DMTF1, MYO1B, DERA, IGSF3, NVL, FRMD4B, PAM, RAPGEF5, S100A8, MYO6, A2M, OS9, CLIC4, PIEZO1, LAMP1, HEY1, CLDN5, SRGN, SGK1,
MFAP3L, HBB, NR2F2, FNBP1L, BCAP31, CNPY3, CCNE2, PLK1, ELANE, FBP1, MMP7, TIMM9, PCDH9, CYTL1, HSPA1A, PLCB1, MAP7, RANBP6, CD58, TOR1AIP1, SLC25A5, LPAR6, CD34, CD74, POLR2I,
PTDSS1, AGRN, GAB2, ATP1A1, VLDLR, FLRT3, PRRG1, MMRN1, PNN, CLMN, C1QB, DMD, NOP2, GRINA, SLPI, ATP11B, KBTBD11, DST, DENND3, TMC6, NELL2, SRSF4, ITPRID2, TRAM1, TFF1,
CALCOCO2, TRAF4, PTPN3, CANX, ALCAM, RNF167, RGS4, ARHGAP29, MAPKAPK2, VGLL4, IRF8, NRN1, ATAD2, SLC39A8, AQP1, TUFM, RAB5C, GOLGA8H, HK2, MAP3K5, ENO2, RABEP2, TGFB1, LIMCH1, PTOV1,
CCL2, TMEM147, MEIS2, OSBPL9, ABCG1, LAPTM5, ZMIZ1, NT5E, GPM6B, NRP1, USP7, BMI1, HSPA5, PRKCA, HSPH1, MYH11, RNASET2, HSP90B1, EMP2, CA2, LAMC2, MAP2K1, SEC14L1, PXMP2, CASP10,
SMC1A, NDRG1, COMT, ADCY1, DHCR24, TACSTD2, IL6ST, TGFBI, CRYM, CD44, THBD, SVIL, TNFRSF21, SREK1, ERMP1, SLC25A36, NEDD9, LAMA3, CD55, COG4, FCN3, EPS8, ATXN1, GALNT10, ARHGDIB,
FAM168B, MECOM, PRP4K, RNASE2, MCCC1, STC1, EXOSC4, FRY, IPO13, ELF5, IRAK1, GALNT3, ID3, COPS7A, HOOK2, GRHPR, GPI, HLA-DPA1, WIF1, KIF23, ZNF185, SECISBP2L, HSPA8, SYT1, LRP4,
SEMA3G, OPN3, MCCC2, NRGN, FXYD5, FZD6, AQP3, MARCO, SCD, DLST, COL4A5, TNFSF13, WNT5A, NEDD4L, MAOB, PDE2A, CALR, POF1B, SERPINA1, MET, CHI3L2

Down-regulated or lower (246):
PID1 TUBB2A TUBB6 TUBA1A FBXL12 IL7R IL1R1 ADAMDEC1 IER2 NTS CLIC2 HNMT ANPEP DEFB1 OLFM4 COL1A2 WT1 NQO2 MT1E CYP26B1 ROBO1 SERPINB2 MRPS16 WBP1L GINS2
CD84 AKR7A2 BET1 FAM110B MGST3 CREM PSMB3 CILP BSG LSM1 PHYH POLR2G VRK2 ZNF91 SMCO4 TMSB15A ANXA1 OAT GZMK GPR183 CAP2 EPB41L3 TNFAIP2 SERPINB9 TNFAIP6
PCNA VCAN TAX1BP3 PFKL RBX1 GZMA AOC1 MARCKS FGL2 SRC ENPP1 PRDX2 PITX1 CXCL13 TCEAL9 MAMLD1 TMPRSS3 PEG3 OPTN MPHOSPH6 RBM3 SLC7A11 DUSP1 ADD3 FAM114A1
IFIT3 NYNRIN MB APOBEC3B ABL1 TUBB3 EREG PI3 ZSCAN18 MFAP5 TRAF1 SRD5A1 MT1X APOBEC3G GAS1 MAP3K8 MXRA5 KLRK1 BTN3A1 STAT4 CXCL10 CRISPLD2 CLEC7A ATP6V1D COL3A1
CCL5 ADA2 AKAP8L TIMM17B APOA1 E2F2 NDUFS7 COL5A2 PSMA6 BTG2 MGAM IFIT1 DCK BMP2K BIRC3 NDUFA6 TYMS USP9Y PTGIS NBL1 FBLN1 MT1G LSM7 CXCL9 C5AR1
BANK1 HOPX LRRC15 CDC20 CRABP1 FKBP1B SAR1A HMGB2 TRAPPC3 IGF1 ZBTB10 CXCL3 ALDH3A2 RARRES2 EIF1AY ADGRG2 RCN1 TXNDC9 MYL4 CSRP2 COX5B SFRP4 NMU SFN PRR5
RSAD2 PRKCQ S100A14 CLU PCK1 KLF2 KCNE4 CRYAB CDH1 SOWAHC MT1F IL15 KDM5D CDA VPS35 SAMSN1 NANOG SEM1 ITM2A ASPN AKIRIN1 FAM169A PAGE4 CSF2RA BUD31
PTTG1 SPINK1 SMARCD3 ERLIN2 ASS1 ZNF586 BLVRB PLGRKT JPT1 STK26 COL6A2 PVALB TNNT1 SERPINF1 PLA2G7 TFDP2 CPQ LCK SUPV3L1 BPGM SELENOP ATF3 FIS1 CRK VPREB3
THY1 CD52 HMG20B XAF1 CKS2 PCLAF IMPA2 CHMP1B CFB ACTA1 TCL1A PDGFRL TM4SF4 IDO1 CP UROD QDPR SOX11 AKAP7 CRIP1 SERPINB1 IL18 NDN ACTC1 COX7A1
RHOQ CCL19 OAS1 LIAS ZKSCAN1 PLBD1 RBP1 GNG10 ASH2L CYTIP KLHL41 DHRS11 CXCL11 CD8A UBL5 SGCB EIF5A TYMP FTH1 PRKAR2B IFI44L
